BRD-K61407677
Homo sapiens, Harmonizome dataset LINCS L1000 CMAP Chemical Perturbation Consensus Signatures

Set type: small molecule perturbation
Association: gene-small molecule associations by differential expression of gene following small molecule perturbation
Measurement: gene expression by L1000 assay

Increased expression (241):
ZNF132, KRT12, SRR, MUC1, TRO, KRT19, EIF4E, GABRR1, KRT14, DUOX1, TMC7, NKX3-1, ADAMTS2, FGR, HAS2, KRT5, EPCAM, PTPRU, MSMB, CNGA1, NCBP3, MAGIX, F8, UTS2, UPK2,
KRTAP1-1, SLC14A1, SLPI, FUT1, ANXA9, ALDH1A3, TACSTD2, PRF1, CHRD, UXS1, ADRB2, PJA1, VGLL1, KAZALD1, MMP19, SOX15, CD7, FRAS1, LARP6, KCND3, GREM2, CAMSAP2, TRAPPC13, SNAI2, EVA1B,
STOML1, PIWIL2, TCL1A, YWHAZ, RAB25, PHLDA2, PAGE4, LIPC, PRRX2, TNNI3K, NABP1, KRT17, WFDC1, NUAK1, THNSL1, DOCK5, RBPJL, BARX1, LINC01565, KCNK3, LYPD3, DHPS, PTGER1, ABCA11P, CD19,
BEND5, VWA1, ADAMTSL2, HPS4, KRT34, OAZ3, OVOL2, TMA16, COL9A2, GADD45A, ST3GAL1, DPM3, HERC3, KCNB2, P2RX6, CUX2, ZNF236, GABRA3, RRP15, CFD, MAP2K3, S100A2, PDE11A, ELOVL6, TSSK1B,
PLEKHA2, MAP2K4, GZMH, OR2H2, HSPB7, GPX7, VEGFC, ZNF804A, ABHD14A, NCR1, SLC4A7, GAST, PCOLCE, FZD1, DDX52, WNT11, APOBR, TMEM208, ADGRF1, PI3, IL1A, STK39, ATPAF2, PDS5B, NME8,
ANKRD1, CRISPLD2, THNSL2, AIPL1, CDH18, PAK1IP1, EOGT, SPINT1, INSRR, CASS4, KDM6B, SAR1A, TRH, NGFR, SOCS5, SHMT2, KLRF1, CSTA, PTH2R, BSPRY, KRT24, ITGA5, KCNH1, HSPB6, OLFML1,
CBFA2T3, MB, RARRES1, SMTN, DLX4, PSEN2, RAP1B, VEGFA, GPALPP1, PTGES, FBXO2, C11orf21, TPT1, THPO, PBX2P1, RS1, APOBEC3C, RNF17, F12, SOCS2, SCN5A, SCN1A, SLC30A10, SLC5A7, JUN,
HPN, KRT37, HECW1, KLF12, KCNK2, NEFH, KCNJ3, NXPE3, PTPN13, PYGO1, PPP1R2C, HLA-DRA, KLK2, SLC1A5, CRIP1, CD177, PDLIM7, KCTD17, SLC6A11, DYM, PLSCR2, DUSP2, RING1, ZNF287, HGFAC,
ZFR2, PDZRN3, PDE1B, MROH7, TLR6, NBR2, CFHR4, EFS, SMARCD3, MR1, PRKD1, CD244, CYP4B1, CPB1, ZNF280D, PKLR, SOCS3, DERL2, MTERF3, CACNA1C, PIP, SARS1, TAX1BP3, NOTCH3, ADGRL1,
SIM2, GFOD1, WFDC2, APOBEC3A, AGTR1, CLCF1, PRR15L, TMPRSS2, TMEM121, PKD1L1-AS1, GPR161, DDX43, SRSF3, WDR3, TRA2B, C17orf75

Decreased expression (205):
ITGB5, HSP90B2P, STK25, BDH1, CBR1, FLT4, CSF1R, SEPTIN2, OR2S2, PAQR6, APOBEC1, GIGYF2, TPX2, HJURP, CENPF, SPTLC2, ZDHHC11, BMX, MCUB, NDUFA10, ARHGEF5, USP18, STX1A, CUL3, FOXN2,
PLCH1, CD14, NUP62, CHMP2A, PRG3, PRDX1, FUZ, ANKHD1, ANKZF1, IFIH1, SLCO2B1, GLYR1, HNRNPA0, CSNK1A1, PSMD3, PNMA8A, FARP2, KIF20A, FMR1, LIMD1, DNAH6, C2CD2L, MPL, PLCG1, PASK,
FGD6, UIMC1, SOX4, MKI67, MS4A6A, STX16, RNF185, NTSR2, AMBRA1, DARS2, GGCT, ASF1A, APOE, CLEC2B, ASPM, SCP2, H2BC3, DEPDC1B, EDEM2, PUM1, TBC1D31, PIK3C2B, SLC18A2, PSMD1, LRRC14,
SFRP1, SLC6A15, ABLIM1, PMEL, CTAGE9, PPME1, CAMLG, NTS, KMT2A, ITGB3, ARL6IP5, MUC13, CDC50A, SEC31B, RPGR, DLST, ATP6AP2, EDA, UCHL1, SYF2, TELO2, USO1, TBC1D4, LMO3, PLEKHM2,
CAPN10, NDUFB8, RNF130, BPTF, USH1C, EFCAB14, NDUFA1, ATP6V1B2, MC4R, IK, ZNF75D, DYNC2H1, SLC6A20, CEP350, HDLBP, OSBPL9, DDX50, CCR1, VCP, ERCC6L, USP9X, DCTN4, KLF8, EI24, MTHFD1,
KATNIP, CREG1, PPP1R7, SF3B1, PDK3, SV2A, DTYMK, SCLY, SSB, YIF1B, ARHGEF6, COX8A, TOM1L1, LTA4H, DCT, TFAP2A, PDS5A, TPCN1, MOSPD2, RAP2A, PRMT2, CEP162, TDRD7, CD70, SPARC,
MELK, AKR1A1, REPIN1, CYFIP1, TNFSF10, MS4A4A, STXBP6, ZBTB1, METTL17, SLC35G2, GNB1, SAMD9, LUZP4, PCCB, CENPE, HDHD5, FAF1, NME3, PNMA2, ERAP2, PSMC2, BARD1, CCNP, ELF1, CYP3A5,
DDIT3, SGSM3, DR1, HTATIP2, EOLA2, OLA1, WAPL, LYVE1, NCKAP1L, TNFRSF11A, CCL22, NSUN5P1, DOCK1, NCK1, JADE1, MED1, CD163, TREM2, CNTLN, TBXT, SLC25A40, FCGR2A, RNF11, TIAM1, NCAPG2,
TMED9, HIVEP2, ZNF862, ANXA13, B4GAT1
